Organism: Homo sapiens
Source: Harmonizome dataset Carcinogenome Chemical Perturbation Carcinogenicity Signatures
Set type: small molecule perturbation
Association: gene-small molecule perturbation associations by differential expression of gene following small molecule perturbation
Measurement: gene expression by L1000 assay

Increased expression (45):
- HERC6 (HECT and RLD domain containing E3 ubiquitin protein ligase family member 6)
- LCN2 (lipocalin 2)
- NOL3 (nucleolar protein 3)
- ST3GAL5 (ST3 beta-galactoside alpha-2,3-sialyltransferase 5)
- CYCS (cytochrome c, somatic)
- MAP7 (microtubule associated protein 7)
- FCHO1 (FCH and mu domain containing endocytic adaptor 1)
- GNAI1 (G protein subunit alpha i1)
- MAMLD1 (mastermind like domain containing 1)
- TIAM1 (TIAM Rac1 associated GEF 1)
- SYNE2 (spectrin repeat containing nuclear envelope protein 2)
- INPP4B (inositol polyphosphate-4-phosphatase type II B)
- ADRB2 (adrenoceptor beta 2)
- KCNK1 (potassium two pore domain channel subfamily K member 1)
- STIMATE (STIM activating enhancer)
- PTGS2 (prostaglandin-endoperoxide synthase 2)
- CHMP6 (charged multivesicular body protein 6)
- RRS1 (regulator of ribosome synthesis 1)
- E2F2 (E2F transcription factor 2)
- CAPN1 (calpain 1)
- RELB (RELB proto-oncogene, NF-kB subunit)
- RPL39L (ribosomal protein L39 like)
- MCM3 (minichromosome maintenance complex component 3)
- DNM1 (dynamin 1)
- POLG2 (DNA polymerase gamma 2, accessory subunit)
- NFIL3 (nuclear factor, interleukin 3 regulated)
- NOTCH1 (notch receptor 1)
- EPHA3 (EPH receptor A3)
- IGFBP3 (insulin like growth factor binding protein 3)
- PAF1 (PAF1 component of Paf1/RNA polymerase II complex)
- GPER1 (G protein-coupled estrogen receptor 1)
- C2CD2 (C2 calcium dependent domain containing 2)
- DIPK1A (divergent protein kinase domain 1A)
- NOSIP (nitric oxide synthase interacting protein)
- MYLK (myosin light chain kinase)
- SMARCD2 (SWI/SNF related BAF chromatin remodeling complex subunit D2)
- CBR1 (carbonyl reductase 1)
- KIF20A (kinesin family member 20A)
- NDC80 (NDC80 kinetochore complex component)
- TENT4A (terminal nucleotidyltransferase 4A)
- SMAD3 (SMAD family member 3)
- RFX4 (regulatory factor X4)
- CHN1 (chimerin 1)
- PRKCH (protein kinase C eta)
- ARHGDIB (Rho GDP dissociation inhibitor beta)

Decreased expression (33):
NGRN, CCNB2, PLEKHJ1, IARS2, RAI14, LOC124907782, UBE3C, CCNB1, DHRS7, CDC25B, ZDHHC6, MAPK13, TCTN1, ALDOC, YTHDF1, CCDC85B, ZMIZ1, HERPUD1, ID2, ITFG1, BPHL, WASHC4, RFC2, HEATR1, FAM174B,
USP6NL, PROS1, RIC8B, TLR4, HECTD4, MTA1, SNCA, GSTZ1

Set: CRCGN009_HEPG2_24H:D01
cyclohexylamine.hcl 40.2 um perturbation at 24 h in HEPG2 (Carcinogenome)
